Organism: Homo sapiens
Source: Enrichr library LINCS L1000 Chem Pert
Set type: genes differentially expressed after treatment with a drug or compound
Resource: https://clue.io/

Up-regulated or higher (121):
ACTA2, AMIGO2, APOD, AREG, ATP9A, BHLHE41, BNIP3L, CA12, CBLB, CCNG2, CD59, CDK19, CDKN1B, CFLAR, CHI3L1, CIRBP, COL10A1, COL8A2, COMP, CTSB, DHRS3, DKK3, DNAJB2, DNAJC6, DUSP4,
EFEMP2, EFNA1, EGFR, EPAS1, EPHA3, EPS8, EZR, FABP4, FAXDC2, FEZ1, FN1, FNBP1, GAA, GAS6, GPR137B, GPX4, GSN, H2AC6, HBP1, HMGA2, HOMER3, IDS, IFITM1, IGBP1, IGFBP3,
IGFBP7, INHBA, INPP4B, IQGAP1, ITGA3, ITGA5, ITGAV, ITGBL1, KDM3A, KDM5B, KLF7, KLHL24, KRT19, LAMP2, LGALS3, LTBP1, LTBP2, LXN, MAF, MAFF, MAP1B, MET, MGLL, MME, MMP1,
MYL9, MYO6, NT5E, NUPR1, PECAM1, PGLS, PLAAT3, PLAU, PLIN2, PSD3, PTK2B, RB1CC1, RBKS, RGS10, RPS6KA2, RRAGD, SAT1, SATB1, SEMA3C, SERPINE1, SLC67A1, SOS2, SOX4, SPATA20, SPOCK1,
SQSTM1, SRPX, STK38L, STXBP1, SULF1, TFPI, TGM2, TIMP3, TNIP1, TPP1, TSC22D3, VAT1, VEGFC, WDR13, WDR45, WIPI1, WNK1, YPEL5, ZC2HC1A, ZNF277, ZNF91

Down-regulated or lower (129):
ADI1, AKAP7, AKR1C3, ALDH1A1, ALG8, ANP32A, ANP32E, ASF1B, ASNS, ATAD2, AURKA, BIRC5, CCNA2, CCND2, CCT2, CDC25A, CDC25B, CDC6, CDC7, CDK1, CKS2, CSE1L, CYCS, DBF4, DDIT4,
DNAJC9, DTL, ELOVL6, EXO1, EZH2, FEN1, FKBP11, GBP1, GCH1, GINS1, GINS2, GRIA2, H2AX, HAT1, HELLS, HMGB1, HSPA14, HSPD1, IGF1, ILF2, IMPA2, KIF18B, KIF20A, KPNA2, LAPTM4B,
LBR, LIG1, LMNB1, LRIG1, MAD2L1, MAK16, MCAM, MCM10, MCM2, MCM3, MCM4, MCM5, MCM6, MCM7, MLLT11, MRPS12, MSH2, MSH6, MSX1, MYBL2, MYCBP, NASP, NCAPG2, NME1, NOLC1,
NOP56, NPY, NUSAP1, PARP2, PBK, PCLAF, PCNA, PFAS, PGAM1, PHGDH, PLK1, POLE2, POLR3K, PRC1, PRSS2, PSAT1, RANBP1, RBBP8, RFC2, RFC3, RFC4, RFC5, RGS2, RPA2, RRM2,
SCARB1, SCGB1D2, SCGB2A1, SDF2L1, SEPHS1, SKP2, SMC4, SNAP25, SNRPB, SORD, SRM, SRSF3, SRSF7, SUB1, TACC3, TARS1, TFDP1, TIMELESS, TK1, TMEM97, TMPO, TMX1, TRIP13, TSPAN8, TYMS,
UBE2S, UBR7, VRK1, ZWINT

Set: LJP005 MCF10A 24H-NVP-BEZ235-1.11
